Organism: Homo sapiens
Source: Enrichr library LINCS L1000 Chem Pert
Set type: genes differentially expressed after treatment with a drug or compound
Resource: https://clue.io/

Up-regulated or higher (110):
- ADH1B (alcohol dehydrogenase 1B (class I), beta polypeptide)
- ATF3 (activating transcription factor 3)
- EGFL6 (EGF like domain multiple 6)
- A2M (alpha-2-macroglobulin)
- KLHL24 (kelch like family member 24)
- IER3 (immediate early response 3)
- FABP4 (fatty acid binding protein 4)
- RETREG1 (reticulophagy regulator 1)
- ITM2C (integral membrane protein 2C)
- LRRC15 (leucine rich repeat containing 15)
- SLC35A3 (solute carrier family 35 member A3)
- IGFBP3 (insulin like growth factor binding protein 3)
- COL5A2 (collagen type V alpha 2 chain)
- AAMDC (adipogenesis associated Mth938 domain containing)
- PLVAP (plasmalemma vesicle associated protein)
- CILP (cartilage intermediate layer protein)
- GUCY1B1 (guanylate cyclase 1 soluble subunit beta 1)
- ALDH5A1 (aldehyde dehydrogenase 5 family member A1)
- BTG2 (BTG anti-proliferation factor 2)
- CPE (carboxypeptidase E)
- LGALS3 (galectin 3)
- SULF1 (sulfatase 1)
- HTRA1 (HtrA serine peptidase 1)
- EGR1 (early growth response 1)
- GPNMB (glycoprotein nmb)
- ME1 (malic enzyme 1)
- SERPINF1 (serpin family F member 1)
- IFITM1 (interferon induced transmembrane protein 1)
- SERPING1 (serpin family G member 1)
- ASPN (asporin)
- IDS (iduronate 2-sulfatase)
- PTGDS (prostaglandin D2 synthase)
- CD48 (CD48 molecule)
- NPTX2 (neuronal pentraxin 2)
- COL10A1 (collagen type X alpha 1 chain)
- SFRP4 (secreted frizzled related protein 4)
- FOS (Fos proto-oncogene, AP-1 transcription factor subunit)
- PPBP (pro-platelet basic protein)
- AEBP1 (AE binding protein 1)
- IGHM (immunoglobulin heavy constant mu)
- CHRDL1 (chordin like 1)
- COL11A1 (collagen type XI alpha 1 chain)
- GADD45B (growth arrest and DNA damage inducible beta)
- SYBU (syntabulin)
- GPX3 (glutathione peroxidase 3)
- TF (transferrin)
- MXI1 (MAX interactor 1, dimerization protein)
- DSP (desmoplakin)
- UQCR11 (ubiquinol-cytochrome c reductase, complex III subunit XI)
- MMP9 (matrix metallopeptidase 9)
- CSTA (cystatin A)
- NTS (neurotensin)
- MXRA5 (matrix remodeling associated 5)
- CFD (complement factor D)
- BCL11A (BCL11 transcription factor A)
- RADX (RPA1 related single stranded DNA binding protein, X-linked)
- GUK1 (guanylate kinase 1)
- ITGB5 (integrin subunit beta 5)
- CCN5 (cellular communication network factor 5)
- TSPAN13 (tetraspanin 13)
- ERBB4 (erb-b2 receptor tyrosine kinase 4)
- PCSK6 (proprotein convertase subtilisin/kexin type 6)
- CDH1 (cadherin 1)
- GUSBP3 (GUSB pseudogene 3)
- NOTCH3 (notch receptor 3)
- CD84 (CD84 molecule)
- MT1M (metallothionein 1M)
- FOSB (FosB proto-oncogene, AP-1 transcription factor subunit)
- CD3D (CD3 delta subunit of T-cell receptor complex)
- RBP4 (retinol binding protein 4)
- CFH (complement factor H)
- CYP2J2 (cytochrome P450 family 2 subfamily J member 2)
- ESD (esterase D)
- SPON1 (spondin 1)
- FMO2 (flavin containing dimethylaniline monoxygenase 2)
- ID3 (inhibitor of DNA binding 3)
- ECM2 (extracellular matrix protein 2)
- FBLN1 (fibulin 1)
- HLA-DQA1 (major histocompatibility complex, class II, DQ alpha 1)
- ADIRF (adipogenesis regulatory factor)
- NEFL (neurofilament light chain)
- DKK3 (dickkopf Wnt signaling pathway inhibitor 3)
- TSPAN6 (tetraspanin 6)
- PTPRC (protein tyrosine phosphatase receptor type C)
- FHL1 (four and a half LIM domains 1)
- LAMP5 (lysosome associated membrane protein 5)
- PIK3C2B (phosphatidylinositol-4-phosphate 3-kinase catalytic subunit type 2 beta)
- TRBC1 (T cell receptor beta constant 1)
- CADM1 (cell adhesion molecule 1)
- LTBP1 (latent transforming growth factor beta binding protein 1)
- ENPP2 (ectonucleotide pyrophosphatase/phosphodiesterase 2)
- RARRES2 (retinoic acid receptor responder 2)
- TYROBP (transmembrane immune signaling adaptor TYROBP)
- RGS16 (regulator of G protein signaling 16)
- THBS4 (thrombospondin 4)
- SELENOP (selenoprotein P)
- IGL (immunoglobulin lambda locus)
- XIST (X inactive specific transcript)
- MYLK (myosin light chain kinase)
- CTTN (cortactin)
- MMP1 (matrix metallopeptidase 1)
- RBP1 (retinol binding protein 1)
- CYB5A (cytochrome b5 type A)
- CCL20 (C-C motif chemokine ligand 20)
- BACE2 (beta-secretase 2)
- SPARCL1 (SPARC like 1)
- PROS1 (protein S)
- HLA-DQB1 (major histocompatibility complex, class II, DQ beta 1)
- HES1 (hes family bHLH transcription factor 1)
- ACKR1 (atypical chemokine receptor 1 (Duffy blood group))

Down-regulated or lower (70):
ABL1, APOBEC3B, ARF6, ARHGEF2, ATP1B1, AURKA, CCNA2, CCNB2, CD44, CDC20, CDC25B, CDC42EP3, CELF1, CEP55, CRK, DKK1, DNAJB1, DNAJC7, DNMBP, DUSP6, EIF4E, FBL, FOSL1, FZD7, H2AZ1,
HNRNPD, JADE2, LASP1, LBR, MAP4K4, MARCKS, MCM3, MELK, MYO10, NET1, NOTCH2, NUP62, PCNA, PCP4, PDE4B, PHLDA1, PLK2, PPP3CA, PTX3, PUM1, RASA1, RNPS1, SETD5, SLC16A3, SLC7A1,
SMAD3, SNRNP40, SOX9, SPP1, STXBP1, TBL1X, TCN1, TIMM9, TIPARP, TNFRSF11B, TOP2A, TRAM2, TSPYL5, TXLNA, USP1, USP22, VAPA, WDR6, YWHAE, ZMIZ1

Set: LJP006 MDAMB231 24H-AT-7519-3.33
